BMS-5
Homo sapiens, Enrichr library Proteomics Drug Atlas 2023

Set type: proteins whose abundance changes after treatment with a compound
Resource: https://www.nature.com/articles/s41587-022-01539-0

Up-regulated or higher (143):
ABHD17A, ABHD5, ABLIM3, ABRACL, ADM, AMOTL1, AMZ2, AP4S1, AP5S1, APOOL, ARHGAP42, ARL4D, ASB7, ASH1L, ATG4D, ATP9A, ATXN10, B4GALNT1, C7, CD82, CEMIP, CILP2, CNTNAP1, CNTNAP3, COL6A3,
COQ3, CTTNBP2, CYP24A1, DEAF1, DEPDC7, DGKQ, DHRS3, DNAH6, DYNLL2, EIF2AK1, EIF4G1, EMB, FAM219B, FAM241A, FBXL8, FKRP, FMNL3, FNIP1, FOXC1, FOXRED2, FZD7, GADD45GIP1, GDF15, GRK5, GRTP1,
GTF2IRD1, HBA1, HMBOX1, HMCN1, JOSD1, KCTD20, KIAA0513, KIF1B, KIFC3, KMT2B, LACC1, LINS1, LMOD1, LMX1B, LYRM1, MAN1A1, MAPDA, MED22, MEST, MISP3, MORC4, MRPL18, MRPL33, MRPS30, MSX1,
MT1E, MT1F, MT1X, MT2A, MUL1, MYOM2, NEK2, NEO1, NFATC3, NHSL1, NR1H2, NR4A1, NR4A2, NT5E, ODC1, PDE8A, PDLIM3, PET100, PGPEP1, PHYH, PLIN2, POLH, POP7, PPP1R14C, PRELID1,
PRELID3B, PRRX2, PSMD4, R3HDM4, RFNG, RFX3, RNF17, ROGDI, RPGR, SEMA3B, SERPINB8, SH3PXD2A, SIDT2, SIPA1L2, SLC12A9, SLC25A33, SLC25A36, SLC41A3, SLC7A6, SMOX, SOX4, SPSB3, SRD5A3, SYCP1, SYNE1,
TAB3, TAF1B, TGFBR3, TIMM8A, TMEM39A, TMUB1, TNS4, TP53, TSPAN31, TSPAN9, TXNDC15, UGCG, UQCRFS1, ZMAT3, ZNF319, ZNF354A, ZNF724, ZNF814

Down-regulated or lower (148):
ABCC5, ACAT2, ACTL8, ALDOC, ALG3, ANAPC11, ARHGAP39, ARHGEF35, ARSK, ATP5IF1, ATP8B1, AXIN2, AXL, B9D1, BAIAP2, BLOC1S3, BLOC1S5, BPTF, CCDC110, CCDC158, CCDC57, CHCHD4, CLDN3, COL11A1, CPA4,
CPD, CPE, CRIM1, CRTC1, CTDSPL2, CYBRD1, DERPC, DNAH12, DNPEP, DOCK11, DSTYK, DUSP5, DXO, EFCAB14, EIF4EBP1, EMC10, ENO1, ENTPD7, ERICH5, F2RL1, F3, F8, FADS1, FAM177A1, FAR1,
FASN, FBF1, FDFT1, FOSL1, GALNT14, GINM1, GPRIN1, GREB1, HEMK2, HERPUD1, HLA-E, HMGCS1, HSD17B7, HSPA8, IDI1, IKBKG, ITPRIPL2, JUN, KIZ, KLHL23, KPNA5, LDLR, LMAN2, LPIN1, LRP1,
LRRC28, METTL22, MSMO1, MVK, MYH2, NAGPA, NDFIP2, NIPA1, NRBF2, NUCB1, PAM, PAQR7, PCSK9, PEX12, PIP, POMK, PPP1R11, PPP1R15A, PPP1R2, PPP1R2B, PTMS, RAP1B, REEP3, RGS20, RMND5B,
RNF126, S100A6, SC5D, SCD, SEC14L1, SEMA7A, SERINC1, SFN, SLC10A4, SLC17A5, SLC2A3, SLC30A3, SLC37A1, SLC39A3, SLC6A6, SLC71A2, SQLE, SREBF2, SS18L1, STC2, STK16, STXBP5, TACSTD2, TBC1D32, TET2,
THBS2, TICAM1, TIMP2, TMEM63A, TMEM63C, TMEM67, TMEM9, TMOD1, TMX2, TPK1, TPM1, TPM4, TRHDE, UBE2G2, UBR3, UNC13D, VIM, ZC3H10, ZDHHC8, ZNF320, ZNF564, ZNF7, ZNF729
